Genes Changed In The Astrocytes Of zQ175 KI Mice Vs WT At 2 Month Old GSE124846
Mus musculus, Enrichr library HDSigDB Mouse 2021

Study: GSE124846
Set type: gene signatures collected for Huntington's disease research
Resource: https://www.hdinhd.org/

Genes (74):
Tgfbr3l, Zhx1, Fmn2, Cdk12, Nckap1l, Rasal3, Slmap, Themis2, Atrx, Ppp1r9a, Cd53, Ywhaz, Csf3r, Clip4, Macf1, Ankrd10, Rgs22, Jtb, Pde10a, Kcnq1ot1, Lat2, Sptbn2, Prpf39, Snrnp48, Myh9,
Bcr, Msmo1, Ankrd11, Trio, Kmt2a, Specc1, Penk, Cx3cr1, Frrs1l, Pik3cg, Abhd1, Clk4, Clk1, Flnb, Chd4, Dbn1, Taf1d, St8sia3, Snhg11, Rgs4, Rgs7bp, Drc1, Cd84, Adora2a, Dst,
Tmem119, Ezh2, Csf1r, Hnrnpd, Prkcb, Cspp1, Nktr, Atad2b, Rmrp, Ppp2r2a, Dcn, Sptbn1, Adora3, Mprip, Htt, Cd46, Zc3h13, Abi3, Insig1, Slk, Alkbh1, Ttc14, Ptprc, Atp2b2
